# CA-23-CC52_0.1uM

Organism: Homo sapiens
Source: Harmonizome dataset NIBR DRUG-seq U2OS MoA Box Gene Expression Profiles
Set type: drug perturbation
Association: gene-drug perturbation associations by differential expression of gene following drug perturbation
Measurement: gene expression by RNA-seq

Dose=0.1uM, Gsk417651A, TRPC6 Antagonists;TRPC3 Antagonists targeting TRPC3, TRPC6 (Novartis, 1096735)

Increased expression (5):
MYL12B, GPX4, RPL37, ZMPSTE24, ROMO1

Decreased expression (1):
RPS7

Link: https://pubchem.ncbi.nlm.nih.gov/compound/1096735
